Organism: Homo sapiens
Source: Enrichr library Gene Perturbations from GEO
Set type: genes differentially expressed after knockdown, knockout, mutation or overexpression of the named gene
Resource: http://www.ncbi.nlm.nih.gov/geo/

Up-regulated or higher (375):
ACOT13, ACTC1, ADI1, AHCY, AK4, AKIRIN1, ALCAM, ALDOA, ALG8, ALPI, ANAPC15, ANKIB1, ANP32B, ANXA2P2, AP2M1, AP3S1, ARPC1B, ATG3, ATP13A3, ATP1B1, ATP5F1D, ATP5ME, ATP5PF, ATP6AP1, ATP6V0B,
ATP6V0C, AUP1, BCAP31, BEX3, BLOC1S2, BNIP3, BOLA2, BOLA3, BRD2, C12orf57, C12orf75, C19orf33, C19orf53, C1D, C1QBP, C6orf62, CALR, CANX, CBX5, CD151, CD63, CD81, CDC26, CDK4, CDV3,
CERS2, CFL1, CHORDC1, CKAP4, CLDN12, CLIC1, CLPTM1L, CNOT8, CNPY2, COA4, COL16A1, COL5A1, COL7A1, CORO1C, COX6A1, COX6B1, CRIP1, CSDE1, CTSL, CUTA, CYCS, DAD1, DANCR, DAZAP2, DBI,
DCAF6, DDAH1, DIO2, DKC1, DNAJB11, DNAJC1, DPM1, EBPL, ECI2, EDF1, EEF1A2, EEIG2, EFEMP1, EIF2A, EIF2S3, EIF4B, EIF4G2, EMP3, EPB41L4A-AS1, ETF1, FABP5, FAU, FKBP2, FLNA, FSCN1,
FTL, FXYD5, G6PD, GAL, GANAB, GAPDH, GCSHP5, GJA1, GMNN, GNB4, GNG10, GNG11, GNG5, GNL3, GNPNAT1, GPX4, GSTP1, GTF3A, GTF3C6, H19, H2BC12, H2BC7, HDGF, HLA-A, HLA-C,
HMGB1, HMGN1, HNRNPH1, HSP90B1, HSPA5, HSPA8, HSPB1, HTRA1, IARS1, IER2, IFI30, IFITM1, IFITM2, IFITM3, IGFBP7, IL32, IPO7, IRAK1, ISG15, ITGA9, ITGB1, JTB, KRT10, KRT18, KRT8,
KRTCAP2, L1CAM, LAPTM4B, LARP1, LASP1, LDHA, LGALS1, LINC01102, LOC100505497, LOC100505937, LOC100507328, LY6K, MANF, MAPRE1, MARS1, MAZ, MEST, MFAP2, MGST1, MIF, MIR1244-3, MPHOSPH10, MRPL11, MRPL48, MRPS17,
MRPS24, MSN, MT2A, MYDGF, MYL6, MYL9, NBPF10, NDC1, NDUFA12, NDUFA13, NDUFAB1, NDUFB10, NDUFB2, NDUFB3, NDUFC2, NEK7, NICOL1, NID2, NIPAL1, NME1, NME1-NME2, NME7, NPTN, NPTX1, NRAS,
NSA2, NUCKS1, ODC1, OST4, P4HB, PA2G4, PA2G4P4, PABPC4, PARK7, PDIA6, PEDS1-UBE2V1, PFDN5, PGAM1, PHF19, PIGS, PJA2, PKM, PLAC8, PLOD2, PLOD3, PLP2, PLPP2, POLR2H, POLR2J, POLR2L,
POM121C, PON2, PPA1, PPDPF, PPIA, PPIB, PPP1CA, PPP1CC, PPP1R14B, PPP1R15B, PPT1, PRDX4, PRDX5, PRELID1, PRPF8, PRPS1, PRSS21, PRTFDC1, PSMA4, PSME2, PSMG3, PTMA, PTMAP5, PTP4A2, RCN1,
RFK, RFLNB, RHOBTB3, RNASEK, RO60, ROMO1, RPL18AP3, RPL23A, RPL27A, RPL28, RPL31, RPL35, RPL37, RPL38, RPL41, RPL8, RPL9, RPLP2, RPN1, RPS12, RPS17, RPS18, RPS20, RPS21, RPS29,
RPS5, RRM2, S100A10, S100A11, S100A2, S100A4, S100A6, SAR1A, SCRN1, SDF2L1, SDF4, SEC11C, SELENOT, SERPINE2, SET, SETD7, SETP4, SF3A3, SFN, SHLD2, SIVA1, SKA2, SLC16A1, SLC18B1, SLC25A20,
SLC25A5, SLC4A2, SNHG1, SNHG19, SNHG32, SNHG6, SNHG8, SNRPD2, SNRPF, SNRPG, SNX7, SOWAHC, SRI, SRM, SSR1, SSR2, SSR4, STRA13, STUB1, SUB1, SUMO2, SUMO3, TAF7, TAGLN2, TBL1XR1,
TENT5A, TFPI2, TFRC, TGFBI, TIMP2, TMA7, TMED3, TMEM123, TMEM147, TMEM183BP, TMSB10, TNPO3, TOMM20, TOMM5, TOMM7, TPRKB, TRIM28, TTLL12, TUBA1A, TUBA4A, TUBB6, TXN, TXNDC12, TXNL4A, UBA2,
UBA52, UBE2V2, UBL5, UBP1, UCP2, UGP2, UHRF1, UQCR11, UQCRB, UXT, VDAC1, VDAC2, VKORC1, VMP1, YAP1, YBX1, YDJC, YES1, YME1L1, YWHAQ, YWHAZ, ZFAS1, ZMPSTE24, ZNF146, ZNG1A

Down-regulated or lower (225):
AARS1, ABL1, ACADM, AHSA1, AKR1C3, ALDH9A1, ANXA1, AQP3, ARL6IP1, ASS1, ATF4, ATP5F1A, ATP5F1B, ATP5F1C, ATP5MC3, AVPI1, BANF1, BASP1, BLCAP, BUB1B, BZW1, CALM2, CCNI, CCT3, CCT4,
CCT7, CD55, CEBPB, CEBPD, CGA, CISD1, CKS1B, CKS2, CLU, CNN2, COL3A1, COX8A, CPLX2, CPS1, CRIM1, CRTC3, CTSC, CWC15, CXCR4, CXXC1, CYFIP2, DAP, DDIT4, DDX21, DEK,
DENND5A, DOK6, DUT, DYNLL1, EEF1A1P9, EEF1B2, EEF1G, EEF2, EIF1, EIF3D, EIF3E, EIF4A1, EIF4A3, EIF4H, EPAS1, EPRS1, FBXO30, FEN1, FHL2, FLVCR1, FOXF1, FOXF2, FTH1, FTH1P5, GARS1,
GLO1, GNAS, GOLPH3, H3-3B, H3P6, HIF1A, HMG20B, HMGB2, HMGN2, HNRNPAB, HNRNPK, HSP90AA1, HSP90AB1, HSPA1A, HSPE1, IDH1, IGFBP3, IHH, INHBB, JUP, KANK4, KARS1, KIF16B, KIF26A, KIF2C,
KPNA2, KYNU, LDHB, LPCAT1, MAGEA3, MARCKSL1, MCM2, MDH1, MFF, MFSD12, MISP, MORF4L1, MRFAP1, MRPL45, MRPS30, MT-ATP6, MT-CO1, MT-CO3, MT-ND2, MT-ND4, MYADM, NAA50, NACA, NACA4P, NDUFB5,
NDUFB9, NDUFS2, NDUFS3, NDUFV2, NEAT1, NIBAN2, NNMT, NONO, NOP53, OAZ1, OLFM1, PAIP1, PAIP2, PBK, PCBP1, PCID2, PCNA, PCOLCE, PCSK9, PDE2A, PDHB, PFKM, PFN1, PHGDH, PLA2G4A,
PNRC1, PPDPFL, PPIF, PPP2R1A, PRC1, PRDX6, PSAT1, PSMB5, PTTG1, QARS, RAB13, RAB31, RAD21, RAN, RBBP7, RBM4, RNF182, RNPS1, RPL12, RPL15, RPL18, RPL23, RPL24, RPL26, RPL3,
RPL32, RPL34, RPL4, RPL6, RPLP0, RPLP0P6, RPS13, RPS25, RPS3, RPS4X, RPS6, RRAGA, RRM1, RTN4, RTRAF, SCARA5, SCCPDH, SDHA, SDHAP1, SEC11A, SEC13, SGK1, SLC25A3, SLC25A6, SLC38A2,
SLC3A2, SLC7A5, SPG21, SRP14, SRP19, SRP9, SRSF9, TIMP1, TM4SF1, TNPO1, TOB1, TPT1, TRIM16, TRIP13, TRMT112, TTYH3, TUBB, UBC, UQCRC1, UQCRFS1, UQCRQ, USP11, YWHAB, YWHAG, ZWINT

Set: KDM1B KD human GSE22859 sample 2611
Study: GSE22859
